# retinoic acid_mouse_CD4+ T cells pooled from spleen and mesenteric/peripheral lymph nodes_GDS3840_ligand:73

Organism: Mus musculus
Source: Enrichr library Ligand Perturbations from GEO
Set type: genes differentially expressed after treatment with a ligand
Resource: http://www.ncbi.nlm.nih.gov/geo/

Up-regulated or higher (403):
1110038B12Rik, Zfas1, Arln, Atp5mj, Trir, 2410006H16Rik, Hpf1, Selenoh, Pclaf, 6430706D22Rik, Morf4l1-ps1, Abcd1, Acsl5, Actn4, Actr3, Adgre5, Ahcy, Aimp1, Akr1a1, Anapc5, Anp32e, Antkmt, Ap1m1, Ap2s1, Arhgap11a,
Arhgap9, Arhgdib, Arl6ip1, Arpc3, Asf1b, Asnsd1, Atp11b, Atp1b3, Atp5f1a, Atp5f1d, Atp5mc2, Atp5mc3, Atp5me, Atp5pf, Aurka, Aurkaip1, Aurkb, AW112010, Banf1, BC005537, BC021614, BC094435, Bcap31, Bex3, Birc5,
Bloc1s1, Bub1b, Bud31, Calm2, Casp2, Cbfb, Ccl5, Ccna2, Ccnb1, Ccnb2, Ccng2, Ccr9, Cd3d, Cd3g, Cd5, Cd52, Cd6, Cdc123, Cdc20, Cdc25b, Cdc42se1, Cdca3, Cdca5, Cdca8, Cdk1,
Cdk2ap1, Cdk2ap2, Cdkn2c, Cdkn2d, Cdkn3, Cdt1, Cenpa, Cenpf, Cenpm, Cep55, Chchd10, Chkb, Chtf8, Ckap2, Ckap2l, Cks1b, Cks2, Clic1, Cnn2, Commd4, Cotl1, Cox4i1, Cox6a1, Cox6b1, Cox6c,
Cox7a2, Cox7a2l, Cox8a, Coxfa4, Crip1, Crlf3, Csnk2b, Csrp1, Ctbp1, Cyba, D17H6S56E-5, Dap, Ddb2, Dek, Depdc1b, Dgka, Dmac1, Dnajc15, Dnajc9, Dnmt1, Dpysl2, Dynlt1a, Ebp, Eef1g, Eif3f,
Eif3k, Eif4b, Elof1, Elovl5, Emb, Emd, Emg1, Emp3, Erdr1x, Espl1, Etfa, Ezh2, F630007L15Rik, Fam111a, Fam78a, Fbxo5, Fdps, Fen1, Foxm1, Fyb1, Gimap3, Gimap7, Gimap8, Gm10221, Gm10709,
Gm11847, H3f5, Gm2710, Supt4b, Gm3579, Gm5526, Gm5643, Gm6788, Gmnn, Gnb2, Gpx4, Gramd2b, Grk6, H2-Q6, H2-Q7, H2ax, H2az1, H2az2, H2bc13, H3f3a, H3c2, H4c3, Haus3, Haus4, Higd2a,
Hint1, H2ac23, Hmgb1, Hmgb2, Hmgb3, Hmgcs1, Hmgn2-ps1, Hnrnpu, Hp1bp3, Hprt1, Hsp90ab1, Icam2, Idh3g, Ifi27, Ifi27l2a, Ifngr1, Ikbke, Il2, Il2rg, Il7r, Impdh2, Incenp, Itgb7, Itih5, Izumo1r,
Jak3, Jpt1, Kdelr1, Kif11, Kif18b, Kif20a, Kif22, Kif4, Klf2, Kpna2, Lamp1, Lbr, Lgals1, Lig1, Lmnb1, LOC100504949, LOC381765, Lsm3, Lsm4, Lsm5, Lsp1, Ly6c1, Ly6e, Macroh2a1, Mad2l1,
Mcm3, Mcm4, Mcm5, Mcm7, Mgst2, Mis18a, Mki67, Mrpl14, Mrps16, Ms4a6b, Myl6, Myo1g, Naa38, Nap1l1, Ncapd2, Ncapg2, Ncaph, Ncaph2, Ndc80, Ndufa13, Ndufa2, Ndufa3, Ndufa6, Ndufa7, Ndufa8,
Ndufb11, Ndufb3, Ndufb7, Ndufv2, Nherf1, Nono, Nop10, Npm3-ps1, Nrn1, Nsmce1, Nucks1, Nudt21, Nuf2, Nup37, Nusap1, Oaz1, Oaz1-ps, P4hb, Paip2, Pbk, Pcbp2, Pcna, Pde2a, Pde3b, Pdlim1,
Pdlim4, Pebp1, Pfn1, Gpi1, Pimreg, Plaat3, Plk1, Polr2b, Ppdpf, Ppib, Ppp1ca, Prc1, Prelid1, Prim1, Prkcq, Prpf8, Psat1, Psenen, Psma2, Psmb10, Psmb7, Psmb9, Psmc3, Psmd14, Ptma,
Ptpn18, Ptpn22, Ptprcap, Rab5c, Rac2, Racgap1, Rad51, Raly, Rbbp7, Rdm1, Reep4, Rfc5, Rfwd3, Rgs10, Rnf167, Rnf26, Rp9, Rpa1, Rpl11, Rpl22l1, Rpl27a, Rpl36, Rps27l, Rrm1, Rrm2,
S100a10, S100a11, S100a13, S1pr4, Saraf, Sars1, Sf3b5, Sgo1, Sh3bgrl3, Shcbp1, Slbp, Slc25a3, Slfn2, Smarcd2, Smc4, Smpdl3a, Snhg1, Snhg12, Snhg8, Snrnp25, Snrpb, Snrpe, Snrpg, Snx3, Sod1,
Spc24, Spc25, Srrt, Srsf4, Ssna1, Ssrp1, Stat4, Stil, Stk10, Stmn1, Sumo2, Tacc3, Tceal9, Tcf7, Tcp1, Tecr, Tnfaip8l1, Tipin, Tk1, Tmbim6, Tmem50a, Tmem71, Tmpo, Tnfrsf18, Top2a,
Topbp1, Trappc1, Trav9d-3, Trim28, Trmt112, Tuba1a, Tuba1b, Tuba4a, Tubb5, Tubb4b, Txnip, Ubald2, Ube2c, Ube2s, Ube2t, Ubxn1, Uqcrfs1, Uqcrh, Usp1, Utp3, Vbp1, Vcp, Vdac1, Vdac2, Vps28,
Xdh, Xlr4c, Ywhaq

Down-regulated or lower (197):
Cyb5a, Ndfip1, Eif5a, Rpl6, E330018D03RIK, Ctla4, Rpl9, Rps5, Lyz1, Tpt1, Cndp2, Coxfa4l3, Mcpt8, Actb, Gm16374, Pdia3, 1200015M12Rik, Rps10, Ccr7, Rpl24, Bax, Rps7, Ctla2a, Trim30a, Igtp,
Basp1, Ccl4, Fth1, Ago2, Rps28, Sh2d2a, Pld3, Ctss, Tnfrsf9, Mir142, Gm19579, Ifng, Sell, Rpl35a, Nme1, Srgn, Rps27a, Slc7a5, Gbp6, Rps6-ps2, Rps15a, Irf9, Eif4a2, Jund, Arid5a,
Gapdh, Socs2, Mt1, Nfkbia, Eif3a, Alox5ap, Eno1b, Ctsw, Slpi, Hectd1, Pkm, B2m, Gzmb, Ifi35, Irf4, Rps16-ps2, Bhlhe40, Xcl1, Rps20, Gm6402, Prnp, Lilrb4a, Rps24, Fus, Cish,
Trim12c, Ero1a, Egln3, Rplp2, Iigp1, Sla, LOC630855, Ccl9, Tes, Resf1, Il2rb, Xist, Upp1, Junb, 3930401B19Rik, Cd2, Rpl19, Dusp5, Irgm1, Eif4ebp1, Rps26, Klrd1, Ifitm1, Eif1, Gm12191,
Tgm2, Gbp10, Ier2, Rpl38, Rpl32, Isg15, Rpl28, Cpa3, Rgs1, Arpc2, GM3601, Tmsb4x, Btg1, Lyz2, Lgals3bp, Rpl39-ps1, Ly6a, Rpl13a, Rpl23, Zbp1, Vim, Slc3a2, Srm, Gm10268, Ybx3,
Rpl27, Bst2, Csf2rb2, Ccnd2, Rpl15, Pgam1, Uba52, Il6ra, Eef1a1, Naca, Rtp4, Fabp5, E430024C06RIK, Rpl10a, Lag3, Gm16409, Ifit1, Eif4a1, Rps6-ps4, Il21, Timp1, Mt2, Icos, Selenow, Ccl6,
Hspa5, Timm23, Gm8225, Egr1, Gm10335, Rplp0, Pgk1, Malt1, Socs3, Rpl17-ps9, Rpl18, Rpl18a, Rps21, Rps2, Lta, Tnfsf8, Rps23, Gm5805, Rgcc, Rps29, Rpl7a, Ccl3, Ier3, Ifit3, C1qbp,
LOC100044627, Sat1, Eef1b2, Rpl5, Rpl23a, Tyrobp, Prmt1, Gbp2, Cnbp, Rps27rt, Rpl13, Lgals3, Serpina3g, Ecm1, Il2ra, Eif3c, Rpl4, Rpl37rt, Gm4076, Malat1, Rpl3, A130040M12Rik

Study: GDS3840
